CPC005 HT29 6H-tetrindole mesylate-10.0
Homo sapiens, Enrichr library LINCS L1000 Chem Pert

Set type: genes differentially expressed after treatment with a drug or compound
Resource: https://clue.io/

Up-regulated or higher (50):
- MVB12B (multivesicular body subunit 12B)
- CRYGB (crystallin gamma B)
- CA12 (carbonic anhydrase 12)
- ZNF821 (zinc finger protein 821)
- ABI2 (abl interactor 2)
- HYAL4 (hyaluronidase 4)
- TM9SF1 (transmembrane 9 superfamily member 1)
- PTMA (prothymosin alpha)
- NBR1 (NBR1 autophagy cargo receptor)
- NOLC1 (nucleolar and coiled-body phosphoprotein 1)
- CACYBP (calcyclin binding protein)
- DSG2 (desmoglein 2)
- TRIM13 (tripartite motif containing 13)
- ABL1 (ABL proto-oncogene 1, non-receptor tyrosine kinase)
- DLGAP4 (DLG associated protein 4)
- ATP6V0C (ATPase H+ transporting V0 subunit c)
- NAV2 (neuron navigator 2)
- CLPX (caseinolytic mitochondrial matrix peptidase chaperone subunit X)
- C6orf47 (chromosome 6 open reading frame 47)
- INF2 (inverted formin 2)
- MTMR7 (myotubularin related protein 7)
- CRYGC (crystallin gamma C)
- NPHS1 (NPHS1 adhesion molecule, nephrin)
- TAF4 (TATA-box binding protein associated factor 4)
- DTNA (dystrobrevin alpha)
- BATF (basic leucine zipper ATF-like transcription factor)
- NPHS2 (NPHS2 stomatin family member, podocin)
- MPP3 (MAGUK p55 scaffold protein 3)
- NR0B2 (nuclear receptor subfamily 0 group B member 2)
- OSBPL7 (oxysterol binding protein like 7)
- INHBE (inhibin subunit beta E)
- CYLD (CYLD lysine 63 deubiquitinase)
- C5 (complement C5)
- VAV3 (vav guanine nucleotide exchange factor 3)
- HAVCR1 (hepatitis A virus cellular receptor 1)
- HAT1 (histone acetyltransferase 1)
- ING1 (inhibitor of growth family member 1)
- CDC45 (cell division cycle 45)
- NCR3 (natural cytotoxicity triggering receptor 3)
- IL6ST (interleukin 6 cytokine family signal transducer)
- ADH5 (alcohol dehydrogenase 5 (class III), chi polypeptide)
- CBLL1 (Cbl proto-oncogene like 1)
- CHM (CHM Rab escort protein)
- MAP2K2 (mitogen-activated protein kinase kinase 2)
- PXMP2 (peroxisomal membrane protein 2)
- NOTCH1 (notch receptor 1)
- ADAM28 (ADAM metallopeptidase domain 28)
- NAXD (NAD(P)HX dehydratase)
- ARHGAP28 (Rho GTPase activating protein 28)
- CBFA2T2 (CBFA2/RUNX1 partner transcriptional co-repressor 2)

Down-regulated or lower (23):
- AASS (aminoadipate-semialdehyde synthase)
- ARHGAP28 (Rho GTPase activating protein 28)
- ATP6V1E1 (ATPase H+ transporting V1 subunit E1)
- BCL7A (BAF chromatin remodeling complex subunit BCL7A)
- CARMIL1 (capping protein regulator and myosin 1 linker 1)
- CD47 (CD47 molecule)
- CDC14B (cell division cycle 14B)
- CHD3 (chromodomain helicase DNA binding protein 3)
- DMAC2L (distal membrane arm assembly component 2 like)
- DSP (desmoplakin)
- ELK4 (ETS transcription factor ELK4)
- ENPP1 (ectonucleotide pyrophosphatase/phosphodiesterase 1)
- ERBIN (erbb2 interacting protein)
- FKBP4 (FKBP prolyl isomerase 4)
- GJB5 (gap junction protein beta 5)
- GTF2E2 (general transcription factor IIE subunit 2)
- ITSN1 (intersectin 1)
- LINC01565 (long independently transcribed non-coding RNA 1565)
- PTPRK (protein tyrosine phosphatase receptor type K)
- RAP1GAP (RAP1 GTPase activating protein)
- SMAD3 (SMAD family member 3)
- SNHG20 (small nucleolar RNA host gene 20)
- SNX11 (sorting nexin 11)
